Organism: Homo sapiens
Source: Harmonizome dataset LINCS L1000 CMAP Chemical Perturbation Consensus Signatures
Set type: small molecule perturbation
Association: gene-small molecule associations by differential expression of gene following small molecule perturbation
Measurement: gene expression by L1000 assay

Decreased expression (1):
- FRS2 (fibroblast growth factor receptor substrate 2)

Gene list: DAC-004
